Organism: Homo sapiens
Source: Enrichr library LINCS L1000 Chem Pert
Set type: genes differentially expressed after treatment with a drug or compound
Resource: https://clue.io/

Up-regulated or higher (91):
AZU1, SLC12A2, HES1, PTN, GPR137B, CST1, CPD, TBX3, SAT1, LCN2, CEACAM6, IFITM1, BTG1, RRAGD, MOAP1, FNDC3B, YPEL5, WDTC1, KDM3A, ADO, MXI1, VIM, QPCT, GABARAPL2, LGALS1,
MLPH, EGR1, NFAT5, LAMP2, ARMCX3, LRP12, SULT1C2, ADD3, GLRX, TFAP2B, XIST, BNIP3L, SELENOP, ITGB4, SCAMP1, RAP1GAP, ALCAM, NDRG1, NCK2, LOC100272216, TFPI, CDC25B, DDIT4, TPP1, STXBP2,
FOXO4, UPK3B, RIN3, BEX4, ERBB2, H2BC12, GDF15, SRGN, WDR45, WNT5A, SQSTM1, ERBB4, HBP1, BNIP3, SOX9, GRB7, CAMK2N1, AMIGO2, PLCB1, ANKRA2, ALDH3B2, VEGFC, ID4, GRN, WIPI1,
PNMA8A, CCNG2, ENC1, DUSP4, STC1, CAMLG, PPBP, AAMDC, ACTA2, H2AC6, NUCB2, BEX3, CD36, FDFT1, CLCA2, ERBB3

Down-regulated or lower (92):
ADH1B, AEBP1, AURKA, BIRC5, CACYBP, CCL19, CCNA2, CDC20, CDC25A, CDC42, CDK1, CDK2AP1, CHORDC1, CKLF, CKS1B, CKS2, COL3A1, COL5A1, COL5A2, CSE1L, CTPS1, CXCL13, CXCL9, DCK, DCN,
DNAJA1, DNAJC9, EFEMP1, EZH2, FGFR2, FGL2, GAL, GCH1, GPX3, HIGD1A, HLA-DQA1, HLA-DQB1, HMGB1, HMGB2, HSPH1, IGHM, IGKC, IGKV1-5, IGL, IGLV3-19, KANK1, KCND3, LBR, LEF1, LMNB1,
LUM, MAD2L1, MELK, MS4A6A, MYBL2, NME1, NNMT, P2RY14, PARP2, PLA2G2A, PLK1, PMP22, PNP, POSTN, PPIC, PTPRN2, PYCR1, RBBP8, RCAN1, RCAN2, RFC2, RRM2, RTN1, S100A2, SERPINF1,
SFN, SKP2, SLC5A6, SMAD1, SNX10, SPP1, STMN1, STMN2, TDO2, TMEM97, TMPO, TNFRSF21, TPM1, TSPAN8, TYMS, UBE2C, ZWINT

Gene list: LJP005 SKBR3 24H-NU-7441-10
